Set: Raltitrexed_NCI-H1792
Species: Homo sapiens
Database: Harmonizome dataset Tahoe Therapeutics Tahoe 100M Perturbation Atlas
Description: Raltitrexed perturbation in NCI-H1792 cell line (Tahoe Therapeutics)
Set type: drug perturbation
Association: gene-drug perturbation associations by differential expression of gene following drug perturbation
Measurement: gene expression by RNA-seq

Increased expression (100):
- AKAP12 (A-kinase anchoring protein 12)
- SERPINE1 (serpin family E member 1)
- CD44 (CD44 molecule (IN blood group))
- SMAD3 (SMAD family member 3)
- FNDC3B (fibronectin type III domain containing 3B)
- GRB10 (growth factor receptor bound protein 10)
- NAV2 (neuron navigator 2)
- HIVEP2 (HIVEP zinc finger 2)
- VEGFA (vascular endothelial growth factor A)
- GPRC5A (G protein-coupled receptor class C group 5 member A)
- TGM2 (transglutaminase 2)
- NHS (NHS actin remodeling regulator)
- SRRM2 (serine/arginine repetitive matrix 2)
- LOXL2 (lysyl oxidase like 2)
- ABTB2 (ankyrin repeat and BTB domain containing 2)
- SLC6A6 (solute carrier family 6 member 6)
- ADM (adrenomedullin)
- BNIP3 (BCL2 interacting protein 3)
- P4HB (prolyl 4-hydroxylase subunit beta)
- GBE1 (1,4-alpha-glucan branching enzyme 1)
- ANKRD28 (ankyrin repeat domain 28)
- PFKFB3 (6-phosphofructo-2-kinase/fructose-2,6-biphosphatase 3)
- FAM107B (family with sequence similarity 107 member B)
- NFATC2 (nuclear factor of activated T cells 2)
- BACE2 (beta-secretase 2)
- ITGA5 (integrin subunit alpha 5)
- CA12 (carbonic anhydrase 12)
- EZR (ezrin)
- FAM13A (family with sequence similarity 13 member A)
- PFKP (phosphofructokinase, platelet)
- HSPA8 (heat shock protein family A (Hsp70) member 8)
- IL1R1 (interleukin 1 receptor type 1)
- SHB (SH2 domain containing adaptor protein B)
- ZNF638 (zinc finger protein 638)
- CEP250 (centrosomal protein 250)
- PTPRM (protein tyrosine phosphatase receptor type M)
- MAGI2 (membrane associated guanylate kinase, WW and PDZ domain containing 2)
- EGR1 (early growth response 1)
- APLP2 (amyloid beta precursor like protein 2)
- LRRFIP1 (LRR binding FLII interacting protein 1)
- FOS (Fos proto-oncogene, AP-1 transcription factor subunit)
- SIPA1L1 (signal induced proliferation associated 1 like 1)
- EFNA5 (ephrin A5)
- PALM2AKAP2 (PALM2 and AKAP2 fusion)
- IGFBP3 (insulin like growth factor binding protein 3)
- MYC (MYC proto-oncogene, bHLH transcription factor)
- PPP1R15A (protein phosphatase 1 regulatory subunit 15A)
- ABL2 (ABL proto-oncogene 2, non-receptor tyrosine kinase)
- ECE1 (endothelin converting enzyme 1)
- NDRG1 (N-myc downstream regulated 1)
- ZNRF1 (zinc and ring finger 1)
- ATP2B1 (ATPase plasma membrane Ca2+ transporting 1)
- JUN (Jun proto-oncogene, AP-1 transcription factor subunit)
- LOC112694756 (uncharaterized LOC112694756)
- FOSB (FosB proto-oncogene, AP-1 transcription factor subunit)
- DHFR (dihydrofolate reductase)
- EEF1A1 (eukaryotic translation elongation factor 1 alpha 1)
- HAS2 (hyaluronan synthase 2)
- DPYSL3 (dihydropyrimidinase like 3)
- DDIT3 (DNA damage inducible transcript 3)
- KCNMA1 (potassium calcium-activated channel subfamily M alpha 1)
- NFKBIA (NFKB inhibitor alpha)
- SEPTIN9 (septin 9)
- AKAP9 (A-kinase anchoring protein 9)
- PLEC (plectin)
- CNOT12 (CCR4-NOT transcription complex subunit 12)
- OPTN (optineurin)
- ADAMTS14 (ADAM metallopeptidase with thrombospondin type 1 motif 14)
- NFKBIZ (NFKB inhibitor zeta)
- FAM219A (family with sequence similarity 219 member A)
- NCOR2 (nuclear receptor corepressor 2)
- AMPD3 (adenosine monophosphate deaminase 3)
- IMMP2L (inner mitochondrial membrane peptidase subunit 2)
- RAD51B (RAD51 paralog B)
- STK38L (serine/threonine kinase 38 like)
- DOCK5 (dedicator of cytokinesis 5)
- ATXN1 (ataxin 1)
- HDAC9 (histone deacetylase 9)
- CRY1 (cryptochrome circadian regulator 1)
- CTDSP2 (CTD small phosphatase 2)
- ZNF469 (zinc finger protein 469)
- GFPT2 (glutamine--fructose-6-phosphate transaminase 2)
- HNRNPA1 (heterogeneous nuclear ribonucleoprotein A1)
- TNS1 (tensin 1)
- TANC2 (tetratricopeptide repeat, ankyrin repeat and coiled-coil containing 2)
- KIRREL1 (kirre like nephrin family adhesion molecule 1)
- C6orf62 (chromosome 6 open reading frame 62)
- TNNC1 (troponin C1, slow skeletal and cardiac type)
- BRD2 (bromodomain containing 2)
- MAP1B (microtubule associated protein 1B)
- MYCBP2 (MYC binding protein 2)
- RUNX1 (RUNX family transcription factor 1)
- VMP1 (vacuole membrane protein 1)
- FER (FER tyrosine kinase)
- SIK3 (SIK family kinase 3)
- NOTCH2 (notch receptor 2)
- MYH9 (myosin heavy chain 9)
- PLOD2 (procollagen-lysine,2-oxoglutarate 5-dioxygenase 2)
- HLA-B (major histocompatibility complex, class I, B)
- DHX34 (DExH-box helicase 34)

Decreased expression (100):
CXCL8 HSPA5 VIM TFPI2 HSP90B1 PTMA RBM39 USP34 TMSB10 SCD LMAN1 FN1 MTSS1 CYP1B1 PSD3 GLCCI1 ABCA1 KDM3A DPYD PTGS2 RICTOR NRG1 RPLP1 HMGA2 PTPN12
GNAS NAP1L1 LOX IER3 DLG1 CDH13 HIF1A APBB2 ARHGAP5 MECOM TMEM131 RIOK3 SDK1 ETV6 SAMD9 CANX FTL ADAMTS6 MARCKS NCOA7 NUMB NPEPPS NFAT5 TRPC4AP ERO1A
TPST1 STC1 FUT8 CDH2 CSGALNACT1 RPS24 ZMYND8 RBPJ SOD2 PNRC1 SEPTIN7 OXSR1 ZC3H12C HSP90AB1 GCC2 BASP1 WSB1 AKAP13 FDPS ARID4B CD55 DNAJC1 BIRC6 DNER ANXA10
OSMR AGAP1 ANK3 ZFP36L1 NIPBL PIK3C2A S100A6 SLC38A1 STRN3 PDLIM5 WDR45B KDM2A EREG KPNB1 ACTR2 SERPINE2 EIF5B COXFA4L3 ABCA6 KMT2C RASSF8 NAV3 CCDC88A GNB1 GAPDH
